Gene set: CB-68-GZ09_0.1uM
Species: Homo sapiens
Database: Harmonizome dataset NIBR DRUG-seq U2OS MoA Box Gene Expression Profiles
Description: Dose=0.1uM, SB-204741, HTR2B antagonist targeting HTR2B (Novartis, 3277600)
Link: https://pubchem.ncbi.nlm.nih.gov/compound/3277600
Set type: drug perturbation
Association: gene-drug perturbation associations by differential expression of gene following drug perturbation
Measurement: gene expression by RNA-seq

Increased expression (6):
- APRT (adenine phosphoribosyltransferase)
- ATOX1 (antioxidant 1 copper chaperone)
- RPLP2 (ribosomal protein lateral stalk subunit P2)
- COX8A (cytochrome c oxidase subunit 8A)
- EIF5AL1 (eukaryotic translation initiation factor 5A like 1)
- NDUFB10 (NADH:ubiquinone oxidoreductase subunit B10)

Decreased expression (2):
UBE2E2 MAGED1
